# BRD-K55459289

Organism: Homo sapiens
Source: Harmonizome dataset LINCS L1000 CMAP Chemical Perturbation Consensus Signatures
Set type: small molecule perturbation
Association: gene-small molecule associations by differential expression of gene following small molecule perturbation
Measurement: gene expression by L1000 assay

Increased expression (263):
RPL21 CDK13 FOXJ2 RNF111 RAB22A LRP8 RNF8 JAK2 ABCC10 NEO1 RPS23 RPL41 AARS1 RPL23A MAN2A2 SRPK1 MTM1 RTF1 RPS18 RPL7A KCNB1 MTMR3 USP6NL ZNF106 CNOT1
RXRA LPIN2 HIC2 USP25 TBL1X ZBTB39 RRP1B COL5A2 ZFC3H1 PDXDC1 AUTS2 CTRL HGFAC TNPO2 SNTB2 EIF4ENIF1 DUSP7 NOTCH2 MAP2K1 TAF4 ST7 ZC3H14 LRPAP1 FOXO1 AREG
IQCB1 AGO4 DDX42 RAP2B ZSCAN32 NCAPD3 FANCI GYG2 PIP4K2C NAA60 PHKB LRRC15 SLC7A8 RFPL3 GOLGA8A E2F3 FNBP4 QRICH1 PPP1R1A ZC3H13 EFNA1 CREBBP PAIP2B AGO2 PIK3CD
KMT5B ID4 SSH1 MAP2K4 FBLN1 PBRM1 ARID3A MAP9 FASLG DYRK2 GSPT2 FSCN1 SETD2 TTC17 SMG8 LRRC47 CDK8 RESF1 GREB1 CDK12 DHX57 HERC1 NCOA6 SFRP4 PRDM4
PLAGL2 EXOSC10 ELK4 ZCCHC24 SLC6A16 PHF20L1 FAM193A BCL2L2 TFF3 CDH1 ARHGAP19 SIDT2 CENPC CCP110 ATXN7 IGFALS STK38 WDR44 MAD2L1BP SMARCC2 HAUS6 ZMYM2 AOAH HECA AGO1
UPK1A SRPRA RCL1 ASXL2 RAPGEF2 MIOS DBF4 GLS2 VPS54 PPM1B SYNRG GCLC RHBDF1 STK38L POLQ R3HDM1 SLC9A6 NPTN TUT7 GALNT3 CYRIA VPS33B ELF4 IFT74 THADA
RPRD2 PDX1 PALB2 PRKAR2A ALOX5 RCOR1 LMO7 DGKB TRIM33 SIRAL2 OLFM4 FAM111A GARS1 CEP55 MTMR1 SRF CES1 SETD1B KLHL20 RNF6 CDC37L1 WDR59 RNF123 STIL AFG2B
CSPP1 C9orf78 ACTR8 NFRKB RERE LPGAT1 USP3 C6orf47 PITRM1 ZCCHC14 TMEM258 GCNT1 CANT1 BORA RBM6 MAPK14 CCDC186 ADNP CEP76 ZBED1 AQR MFSD1 GMEB1 ZBTB3 CASC3
POLR2B LILRB2 ATF7IP2 MSL3 UBE4B NOTCH2NLA IQGAP1 NEMP1 SNAPC5 HDC GALNS PDZD8 ACAD8 RPL37A PIK3R4 JAG1 ZDHHC7 RABGGTA R3HDM2 HEXIM1 MTNAP1 HOXD13 DHX16 DAAM1 CRY2
TCF7L2 PPM1A MICAL2 KCNAB1 MFHAS1 THUMPD1 ALMS1 C11orf24 ATG2A SEMA4C TCL1B USP8 SELENBP1 UPF3B CLDN1 ZNF609 MORC2 CPAP CDC16 CPA1 OR7A10 RPA1 APC KDM7A PPP2R2A
EGLN1 TFDP1 ANKRD17 NLRP1 PRC1 TRIP12 ZFYVE26 CD6 GALNT1 KIAA0232 NKX2-2 PROSER1 SF3B3

Decreased expression (266):
MRPL12, PLA2G4C, ATF6B, NME1, RAC3, NPY6RP, PRMT1, ASPSCR1, FAM76A, ARHGDIA, CCDC68, MAGED2, LGALS1, IFITM3, PXMP2, FAR2, SNRPF, GPS1, PMVK, GRPR, WNT16, ADRA2B, OGFOD3, RHBG, ACVRL1,
CST6, TEX13B, PSMD8, PREX2, DNAJB2, CNTFR, HNRNPL, SNRPN, PLOD3, GLB1L, F2RL2, EFNA2, LAMC3, SNX17, TBX10, CDK6, EXOSC5, UBE2NL, ARPC1B, MAB21L1, LINC00652, ARL6IP4, ENG, FBXW10B, CXCR4,
F2R, CACNA2D1, DNAH2, BCKDHA, ITPR2, NRBP1, ACOT8, HPSE2, EYA4, CBX8, FRMD4A, NREP, ZP2, ANXA6, MRPS12, CSN3, NDUFC1, ST3GAL4, LGALS13, TBC1D29P, ARMC7, KLK15, SERPINA3, B4GALT7, NXT1,
HTR5A, NOL12, CHRNA4, MRPS16, AMELY, GATB, MMP27, CENPX, CCL27, BICDL1, PCDH12, VIM, TFAP2B, EPO, PCBD1, ECE1, PPP2R1A, ULBP1, SGCE, SLC17A4, GADD45GIP1, HSPBP1, IL17RC, HOXA7, CNGB3,
U2AF2, RHOC, UBE2M, BAALC, THRAP3, OR3A2, HIVEP3, CEP70, ISOC2, PRR4, CERS6, ZFPL1, CDK9, RBMS3, GNB2, PRSS12, TUBA4A, TNFRSF4, MVP, FABP5, PLD2, SPARCL1, PCDHGA1, HTR3B, SLC2A4RG,
TBCB, AAMP, FGF22, PTCH2, HES2, PSMB6, P4HB, PAGE1, IFNGR2, KLHL1, ZDHHC24, ZNHIT1, TRIM31, KRT75, UBA2, NFKB2, AKT2, SIVA1, KDELR1, ECH1, CYP26B1, INSL3, RAP1GAP2, ANG, TRMT112,
SLC35F6, NDUFA2, HSD17B3, DBH, FHL1, SPIDR, RAB31, TRPC2, GSN, TMEM259, CD34, UGT2B28, HAND1, MXD3, IFITM2, RPS6KA4, PIP, PDCD2, LAGE3, FSHB, GFER, CREB3, SCNN1G, TRIM3, PGLS,
RNASEH2A, CAPZB, NUTF2, TWF2, FOXD1, SAP30BP, CA5BP1, HGS, ARHGEF28, PPP4C, ERN1, PPP1R37, PFDN6, FOXI1, ANGPT2, RAB5C, CEPT1, NHP2, CDC42, MPV17, OPRPN, ICOSLG, AVPR1A, AKIP1, RIMS2,
SLC29A3, CNBP, EPB41L4A, TUBA1A, GDNF, SCIN, WNT11, TRAF4, RHOH, COX7A1, DDX39A, C1QBP, MPDU1, ARHGEF1, TEX13A, DIPK2B, MYOC, MAPT, POLR2I, ZNF573, ANGPTL8, SPHK1, CDKL3, FASN, CSH1,
TMEM204, FPGT, SDC2, TEX28, MGAT4B, VPS37B, EFCC1, CLEC1A, DNAJC7, FAM86C1P, LOC100130331, CTNNB1, TFDP3, ZNF821, GSK3A, VASP, APOE, ZFP30, OSBPL1A, HSPB6, EDN2, TAS2R13, PPFIBP1, BCL7C, PROCR,
CCNK, L1CAM, HSPE1, NFKB1, USF2, VAV2, CROCCP3, KIF25, BET1L, BIRC5, GNAT2, FERMT2, RFTN1, MYO15A, EIF3K, NT5C
